Gene set: Sp7 Osterix Bone-Forming Dlx GSE76186 1
Species: Mus musculus
Database: Enrichr library RNAseq Automatic GEO Signatures Mouse
Study: GSE76186
Set type: genes differentially expressed between conditions of a GEO RNA-seq study

Up-regulated or higher (250):
2810025M15Rik, Acot12, Acta2, Actg2, Adamts14, Adamts18, Adamtsl5, Adcy5, Adgrd1, Ak1, Aldh4a1, Alpl, Alx4, Angpt2, Ankrd44, Ankrd6, Ano1, Ano3, Ano8, Anxa1, Apol7e, Apol9a, Aprt, Arhgap24, Arhgap45,
Arvcf, Asphd2, Ass1, Avil, AW551984, Axin2, B4galnt1, Bax, Bcl11b, Bglap2, Bok, Cadm3, Cadps, Capn1, Ccng1, Cdc42bpg, Cdh15, Cdh2, Cdh22, Cdo1, Cdr2l, Celf5, Clec2g, Cmtm4, Cnn1,
Col13a1, Col26a1, Col7a1, Cp, Cpped1, Csf3, Ctxn1, Ddit4l, Def6, Dkk2, Dlx5, Dlx6, Dmp1, Dock5, Dok5, Dtx4, Ece1, Ecm1, Eda2r, Efna5, Efnb1, Eml4, En1, Enc1, Enpp3,
Epb41l2, Epdr1, Ephb2, Esrra, Etl4, Exoc4, Eya2, Fam167a, Fam20a, Fgd3, Foxd1, Fst, Fstl3, Fyn, Get1, Glipr1, Glipr2, Glrx5, Golm1, Gpr149, Grem2, Gstm2, Gstp1, Heg1, Hmbs,
Hmx1, Hpcal1, Hs6st2, Ibsp, Ifitm3, Ifitm5, Ifngr1, Il18r1, Ildr2, Inhbb, Irx3, Irx3os, Itgb3, Jph2, Kalrn, Kcnip3, Kcnmb4, Kcnn4, Kcns3, Kctd11, Kif1a, Kremen1, Lipa, Lmo7, Lmx1b,
Lrrc15, Lrrfip1, Mapkbp1, Me2, Meis3, Mgst3, Mical2, Mlip, Mme, Mmp13, Mmp19, Msx1, Msx2, Mycn, Mylk, Myo10, Nav1, Nav3, Ndst3, Cnp, Nr2f1, Nrgn, Nsg1, Nubp1, Palm3,
Pappa, Paqr7, Pard6g, Pawr, Plaat3, Plat, Plaur, Plekha2, Plekhg4, Plk2, Plppr4, Plscr3, Pltp, Plxna2, Podnl1, Ppp2r1b, Prcp, Prex1, Prkar1b, Ptgr1, Ptk7, Ptp4a3, Ptpru, Qpct, Rab3d,
Rac3, Rara, Rasa4, Reep2, Rfng, Rgs12, Rnd3, Rpl39l, Rps27l, Runx2, S1pr1, S1pr3, Sac3d1, Satb2, Scn10a, Sema4d, Sema7a, Spp1, Sh3bgrl2, Sh3bp5, Shank1, Shc2, Shisal1, Slc19a2, Slc29a3,
Slc36a1, Slc36a2, Slc44a5, Slc66a3, Slc7a8, Slc8a2, Slit3, Sp7, Spata13, Spock2, St3gal1, Syngr2, Syt13, Tagln2, Tax1bp3, Tbx15, Tcf7, Tead2, Tfr2, Tgfb1, Thbd, Tln2, Tmeff1, Tmem178, Tmtc2,
Tmtc3, Tnfaip2, Tpbg, Tpst2, Trim11, Trim7, Trp53inp1, Tspan11, Tspan17, Tspo, Ttyh2, Tubb3, Vash2, Vav2, Vcan, Vcl, Wnt10b, Wnt2, Zeb2, Zfp365, Zfpm1, Zic1, Zic2, Zic5, Zmat3

Down-regulated or lower (250):
4930523C07Rik, A2m, Abtb2, AC152063.15, Adamts3, Adamts6, Adgra3, Adgrg6, Aff3, Agtr2, Alx1, Apbb2, Arhgap21, Arhgef3, Arl4a, Arl5b, Arrdc3, Arsi, Atp6v0a4, BC021891, Bicral, Bmf, Bmp5, Bmp7, Boc,
Cacng7, Camk4, Capn6, Ccnt1, Chad, Chadl, Chchd2l2, Chst3, Clec3a, Clmn, Cmklr1, Cnksr3, Cnmd, Cobl, Col11a1, Col11a2, Col27a1, Col2a1, Col4a4, Col9a1, Col9a2, Col9a3, Comp, Cpeb4, Cpm,
Cracd, Creb3l2, Crim1, Crispld1, Cry2, Cybrd1, Cytl1, D630045J12Rik, Dab2, Ddah1, Ddit3, Dennd3, Dhrs3, Dipk2a, Dlc1, Dlk1, Dock8, Efna1, Epc1, Eps8, Eps8l2, Erg, Esco1, Ets2, Extl1,
Fam180a, Fbxo30, Fchsd2, Fem1c, Fgfrl1, Fmod, Fuca2, Fut8, Fzd9, Gab1, Galnt18, Gdf5, Gfpt2, Gpc6, Gramd1c, Hapln1, Hapstr1, Herpud1, Hif1a, Hoxa2, Hoxa4, Hoxa5, Hoxa6, Hoxc5, Hoxc6,
Hoxc8, Id4, Idua, Il17d, Insig1, Iqsec1, Irs2, Itih6, Itpkb, Itpr3, Jade1, Jmjd1c, Kank1, Kat6b, Kcna6, Kcnq5, Kdm5a, Klf2, Klhl21, Larp1b, Ldhb, Ldlrad3, Lmcd1, Lonrf1, Lpar4,
Lztfl1, Maml2, Matn3, Mecom, Med26, Meis1, Meltf, Mideas, Mtmr12, Mtus1, Nfat5, Nfatc2, Nfia, Nim1k, Nktr, Npas3, Npat, Nrk, Nt5e, Nufip2, Orai1, Mia, Pam, Pcf11, Pde10a,
Pde4dip, Pdzk1ip1, Penk, Per1, Plagl1, Plcb1, Plekhh2, Plxnb1, Pou2f1, Pou3f3, Ppp1r1b, Ppp1r9a, Prickle1, Prkcz, Pmp22, Rab11fip4, Rab33b, Rapgef2, Rb1cc1, Rbm12, Rflna, Rlf, Rlim, Rnf146, Rnf39,
Rsrc2, Rtkn, Sardh, Scin, Sdc4, Sdk2, Serinc5, Sfrp1, Sft2d2, Shroom3, Sim2, Skap2, Slc16a4, Slc25a36, Slc27a6, Slc29a1, Slc35a3, Slc44a2, Smim3, Smoc2, Snx18, Sobp, Sorbs2, Sox5, Sox6,
Sox9, Spry2, Spsb1, Spsb4, Stard13, Stard4, Stk32b, Stk38l, Strbp, Susd5, Synpo, Tfrc, Tlcd4, Tle1, Tmem213, Tmx4, Tns2, Tox, Trf, Trpm5, Trps1, Tspan13, Tspan6, Tspan8, Tspyl4,
Ttll10, Tubb2a, Tubb2b, Ucma, Usp53, Vill, Vps37b, Wnk2, Wsb1, Wwp2, Wwtr1, Xylt1, Zbtb10, Zbtb20, Zdbf2, Zfp292, Zfp385b, Zfp395, Zfp648, Zfp655, Zfp866, Zfpm2, Zfr, Zhx3, Zim1
